Gene list: CRCGN009_HEPG2_24H:G20
Species: Homo sapiens
Database: Harmonizome dataset Carcinogenome Chemical Perturbation Carcinogenicity Signatures
Description: diethyl 2-[(dimethoxyphosphoryl)sulfanyl]succinate 10.12 um perturbation at 24 h in HEPG2 (Carcinogenome)
Set type: small molecule perturbation
Association: gene-small molecule perturbation associations by differential expression of gene following small molecule perturbation
Measurement: gene expression by L1000 assay

Increased expression (29):
GATA3, LCN2, HERC6, CIAO3, NOTCH1, AGL, PPARG, PLCB3, EPHA3, MAP7, LOC122526780, INTS3, CYCS, TEX10, MAP3K4, DCUN1D4, RRS1, CRK, SNAP25, GPER1, ADGRG1, SMARCD2, KCNK1, TULP4, FAM168B,
ANKFY1, EIF4A1, HNRNPF, TMEM260

Decreased expression (18):
- IARS2 (isoleucyl-tRNA synthetase 2, mitochondrial)
- CCNB2 (cyclin B2)
- CASP7 (caspase 7)
- IDH1 (isocitrate dehydrogenase (NADP(+)) 1)
- LOC124907782 (dual specificity protein phosphatase 22)
- OXA1L (OXA1L mitochondrial inner membrane insertase)
- RAI14 (retinoic acid induced 14)
- ILK (integrin linked kinase)
- NUP93 (nucleoporin 93)
- SNX11 (sorting nexin 11)
- HMGCS1 (3-hydroxy-3-methylglutaryl-CoA synthase 1)
- LSM5 (LSM5 homolog, U6 small nuclear RNA and mRNA degradation associated)
- HMG20B (high mobility group 20B)
- RGS2 (regulator of G protein signaling 2)
- SUPV3L1 (Suv3 like RNA helicase)
- HIF1AN (hypoxia inducible factor 1 subunit alpha inhibitor)
- ARL2BP (ARF like GTPase 2 binding protein)
- SSBP2 (single stranded DNA binding protein 2)
